Gene list: BRD-K37975989
Species: Homo sapiens
Database: Harmonizome dataset LINCS L1000 CMAP Chemical Perturbation Consensus Signatures
Set type: small molecule perturbation
Association: gene-small molecule associations by differential expression of gene following small molecule perturbation
Measurement: gene expression by L1000 assay

Increased expression (202):
SERPINA3, NEU1, PNP, TMCO1, KCNE4, PEG10, NRIP3, ZNF394, BUD31, TMEM50A, CT55, FAR2, CCNG2, HBP1, CHIC2, ARL6IP1, SUB1, RBBP5, CDKN2D, ARL8B, EIF4A3, STMN1, CCDC28A, MAN1A1, UGCG,
RUNDC3B, IMPA1, RGS2, CDK7, MAP1LC3B, PIGA, CDR2, EMC3, CSRP2, ZNHIT1, USPL1, TBPL1, SPRING1, CENPU, RNF139, TENT5A, IDI1, PCYT2, SERINC1, HDAC5, BZW2, ATF3, SLC25A4, MOSPD1, DCXR,
MAX, UGDH, ARMCX1, CREG1, EIF2AK3, MLF1, DYRK3, SYBU, PPFIBP1, ZNF10, RBMXL2, PLA2G4C, FBXL14, ATP6V1C1, MAGEB2, PAQR3, WDR45B, FAABTP, SIRT7, NOL3, RAPGEF4, OSER1, VCPIP1, CCL20, TUBA1A,
LAPTM4A, PLEKHF2, NRIP1, TRIM23, KLHL24, PTN, OSTM1, SLC31A1, GPM6B, DNAJB1, RB1CC1, PPP1CC, CASP3, CLCN5, TMEM38B, IKZF5, SLC28A3, GTF2B, COX6A1, ELAVL4, LZTFL1, DNAJB4, TBC1D9, HSF2, HNRNPH2,
MAOB, GAGE1, FEM1C, KANSL2, CTSL, MACO1, SYF2, GPR18, SNRPN, ZNF165, ADIPOR1, NOSIP, TTK, CHPT1, TXNRD1, DNAJC1, CADM3, BNIP3L, DHX40, CRY1, CAMTA1, DNAJC3, HMOX1, SNIP1, ELOVL4,
MOAP1, MREG, PNRC1, ACSL3, ETNK1, ATP6V0B, PELO, MGP, HRK, ZBTB10, YPEL5, SMPDL3A, SAP18, MRPL44, UBE2D3, ZNF468, LGALS3, COQ10B, H3-3B, ISCA1, ASNS, CD5L, ELF1, PPP1R3C, FHL1,
KATNA1, SPAG9, NDUFB11, OSBPL1A, TFIP11, GPR17, APOC2, BAG3, TIAM1, NME1, HSPA4L, GOLT1B, RORA, NUP58, TUBA1B, LAMP2, MAP3K13, PLA2G15, P4HB, NPTX2, CPE, LONRF3, GAL, CFAP20, ATP6V1G1,
TAX1BP1, ATP6V1D, EIF1B, RHEBP1, POLR1D, IFI6, SPP1, YIPF1, LAMTOR3, CDKN1A, RNF103, ZNF222, NPC2, BTG1, ZNF345, RNMT, DDOST, A2M, S100P, PLAUR, RRAGC, ARMC9, C3orf52, SIRT1, VPS26A,
H2AC25, NARF

Decreased expression (243):
TRAM2, PLCB2, TNFAIP1, AVEN, GALT, SFTPA2, MUS81, RPS23, KDM8, JPT2, SCRN1, FAM124B, DDX42, MDN1, OR2F1, SMAD6, CDC42BPA, RPAP1, REV1, ZNF609, INSRR, TMCO6, ELK4, SIK2, SLC16A5,
MED22, MTHFSD, EHBP1, RHBDF1, NOL6, NAT10, NLRX1, LBR, WWC3, YIF1B, MGRN1, CDC42BPB, TGM2, PMS1, EIF4ENIF1, TFAP4, UPK1B, ATXN8OS, FANCE, LARS2, UBL4A, DDX23, NOTCH3, IGFBP4, DPH2,
CCDC51, ARHGEF15, FSCN1, ZNF276, FGFBP1, CYP2C19, WIZ, CSTPP1, EEF2KMT, NEMF, PALB2, SENP3, STRA6, MYH10, PSMD7, KLC2, DENND4B, PGS1, WDR77, CST4, GAS2L1, DPEP1, TMPRSS5, ZMYM3, OR12D2,
TMC6, TYRO3, DOCK2, MELTF, ENTREP3, GPR171, CAPN2, ZNF512B, GPR161, CPSF7, PTPN9, ABI2, SCARA3, NOP14, MICAL2, FAM20B, MTOR, HERC2, BACE1, SCGB1A1, WDR3, TCF3, CAD, SFTPB, MTMR1,
FAM222B, MAU2, OR1G1, NKX2-1, APOL1, TDP1, SETD1A, MPRIP, EXOSC7, R3HDM2, ROR1, IL18BP, RUFY1, TAF6L, TP53I3, SZT2, PLXNA1, ATXN2, ABCC1, ALDH3B1, RNF111, HEG1, RPS2, GTF2IRD1, DPAGT1,
TET3, NEK9, C3orf36, KNOP1, TGOLN2, PDE4C, PAAF1, MGAT3, TNPO2, NLRP1, METTL13, PWP2, MAPK14, ANO2, SLC66A3, OR7A10, TNFSF12, JADE2, RPL41, STAT6, UMPS, SLC34A2, PIGO, TSKU, OTOF,
TRIM44, CST2, PSKH1, NUP188, ABCC10, LRP1, BRD3, RRS1, TIMELESS, GLI1, FEZ2, MLLT11, CASKIN2, MTR, GNAT1, CHST3, LIG3, LTBP2, APOA4, GGTLC1, CST1, PTH, BTG2, ITGA3, CXCR1,
IFT38, HNRNPD, FAM86B1, SOD3, WDR59, CRTC1, STX16, TMEM161A, TMPRSS6, TBKBP1, PUM3, ZHX3, PMEPA1, GBP1, KEAP1, UTP14A, SNAPC5, NF1, DAB1, SMARCC2, CEACAM4, EMSY, CHD3, PHKB, PKP3,
LGALS14, TP63, EDAR, DNAJC13, IPO9, TRAPPC12, MEAK7, DDX19A, TMEM94, NR2F6, TUBGCP3, ZNF236, EPB41L1, NOTCH2, CUTC, SPG11, PDX1, ZSWIM1, PPRC1, MYO19, STX17, ECPAS, MACROH2A2, EPB41L4B, PRKD3,
GSDME, ARHGEF17, ROM1, FHIP2B, CRIM1, TMEM223, MDFIC, SEC14L1, SFTPC, DUSP7, DNASE1, TGFBRAP1, DOLK, DST, OPRK1, HDAC9, THOC5, DNAJC17
